Organism: Homo sapiens
Source: Enrichr library LINCS L1000 Chem Pert
Set type: genes differentially expressed after treatment with a drug or compound
Resource: https://clue.io/

Up-regulated or higher (46):
- ADAM10 (ADAM metallopeptidase domain 10)
- ADCY2 (adenylate cyclase 2)
- ADH5 (alcohol dehydrogenase 5 (class III), chi polypeptide)
- ALDH3A2 (aldehyde dehydrogenase 3 family member A2)
- ASRGL1 (asparaginase and isoaspartyl peptidase 1)
- BBIP1 (BBSome interacting protein 1)
- BCR (BCR activator of RhoGEF and GTPase)
- C5 (complement C5)
- CACNA1I (calcium voltage-gated channel subunit alpha1 I)
- CAPRIN1 (cell cycle associated protein 1)
- CCL25 (C-C motif chemokine ligand 25)
- CD40 (CD40 molecule)
- CDHR1 (cadherin related family member 1)
- CDKN2A (cyclin dependent kinase inhibitor 2A)
- CNTN1 (contactin 1)
- CYP2J2 (cytochrome P450 family 2 subfamily J member 2)
- DICER1 (dicer 1, ribonuclease III)
- ERLIN1 (ER lipid raft associated 1)
- FGA (fibrinogen alpha chain)
- GRN (granulin precursor)
- HSP90B1 (heat shock protein 90 beta family member 1)
- HTR3A (5-hydroxytryptamine receptor 3A)
- IKBKE (inhibitor of nuclear factor kappa B kinase subunit epsilon)
- MAIP1 (matrix AAA peptidase interacting protein 1)
- MELK (maternal embryonic leucine zipper kinase)
- MNAT1 (MNAT1 component of CDK activating kinase)
- MTCL1 (microtubule crosslinking factor 1)
- NRG1 (neuregulin 1)
- PLSCR2 (phospholipid scramblase 2)
- PLSCR4 (phospholipid scramblase 4)
- PLXDC1 (plexin domain containing 1)
- PLXNA1 (plexin A1)
- PTK2B (protein tyrosine kinase 2 beta)
- RBM15B (RNA binding motif protein 15B)
- RFX1 (regulatory factor X1)
- RIMS2 (regulating synaptic membrane exocytosis 2)
- RRP8 (ribosomal RNA processing 8)
- SIKE1 (suppressor of IKBKE 1)
- SLC27A3 (solute carrier family 27 member 3)
- SLC29A1 (solute carrier family 29 member 1 (Augustine blood group))
- SLC30A10 (solute carrier family 30 member 10)
- SYNGR3 (synaptogyrin 3)
- TRPM3 (transient receptor potential cation channel subfamily M member 3)
- ZSCAN18 (zinc finger and SCAN domain containing 18)
- ZSCAN2 (zinc finger and SCAN domain containing 2)
- ZWILCH (zwilch kinetochore protein)

Down-regulated or lower (28):
- ACAA2 (acetyl-CoA acyltransferase 2)
- ADAM17 (ADAM metallopeptidase domain 17)
- AIMP2 (aminoacyl tRNA synthetase complex interacting multifunctional protein 2)
- AKR7A3 (aldo-keto reductase family 7 member A3)
- ALDH9A1 (aldehyde dehydrogenase 9 family member A1)
- ALDOA (aldolase, fructose-bisphosphate A)
- ANGEL2 (angel homolog 2)
- ARHGAP25 (Rho GTPase activating protein 25)
- BTBD7 (BTB domain containing 7)
- C11orf71 (chromosome 11 open reading frame 71)
- CCL5 (C-C motif chemokine ligand 5)
- CCND2 (cyclin D2)
- CLEC1B (C-type lectin domain family 1 member B)
- DUSP4 (dual specificity phosphatase 4)
- EHMT1 (euchromatic histone lysine methyltransferase 1)
- FEZ2 (fasciculation and elongation protein zeta 2)
- GPLD1 (glycosylphosphatidylinositol specific phospholipase D1)
- JPT2 (Jupiter microtubule associated homolog 2)
- KCND3 (potassium voltage-gated channel subfamily D member 3)
- KLHDC8A (kelch domain containing 8A)
- LARP1 (La ribonucleoprotein 1, translational regulator)
- LILRB3 (leukocyte immunoglobulin like receptor B3)
- MAPKAPK2 (MAPK activated protein kinase 2)
- NUS1P3 (NUS1 pseudogene 3)
- PGM5 (phosphoglucomutase 5)
- WASF3 (WASP family member 3)
- ZNF451 (zinc finger protein 451)
- ZPBP (zona pellucida binding protein)

Gene list: CPC002 VCAP 6H-ski ii-10.0
